# LPAR3 knockdown 96h MCF7

Organism: Homo sapiens
Source: Enrichr library L1000 Kinase and GPCR Perturbations
Set type: genes differentially expressed after knockdown, knockout, mutation or overexpression of the named gene
Resource: https://clue.io/

Up-regulated or higher (300):
APOO, SIGLEC8, RIOX2, G6PC2, CCR2, SULT2A1, WWC3, EPAS1, C22orf46P, MTNR1B, NDUFAF3, SIKE1, EOLA2, NFATC1, SNX13, PDHX, UNC5B, GAS6, GPATCH8, KRTAP5-8, PLEKHM1, PRPS1L1, CFAP74, SLC16A5, WDR5B,
PSMD9, CCR4, ALX4, HEMK1, WASHC3, HFE, SLCO1A2, HTR1B, ARMC8, C9ORF38, PHF20, HSD3B2, PPT2, PLEKHB1, PLG, TEK, DEPTOR, EPB41L5, SREK1, ANGPT2, NYX, MTRF1L, DDR1-DT, SQOR, BNIP3,
MYO7A, TRPM3, IFNA5, TSSK1B, ESD, RHPN1-AS1, TACO1, GCNT4, XRCC2, POLR2J4, OTUD4, SCAMP5, ARL6IP4, SLC25A12, RWDD1, RGS3, ZBTB40, SCAPER, DNASE1L1, IDH3G, CYRIB, C5AR2, ANKRD34C, EFNA5, NUP210,
MFN1, NOL12, ADAM12, SH3GL3, REPS1, APOC3, CHST4, CHRM5, EOLA1, ADTRP, FLJ11292, TAS2R16, NCR2, TMEM134, NDUFA13, CYFIP1, IFT54, LCP2, IFT38, POLR2B, PPFIA1, SHANK2, GPR173, SCARB1, TARDBP,
RBKS, CAND2, LOC100505870, LOC647070, ALPK1, SOAT2, GFRA3, USP22, LRRC49, GJA9, SNX29, FASN, BEST1, BTBD7, LOC92249, MSX1, MAPT, EVL, PSORS1C1, TIMM8B, RAB30, UBQLN4, MED12, SAG, PRY,
CC2D2B, TRAV8-3, FAM110D, ZBTB44, GLCE, TNC, LRP2BP, CHIA, ATPAF2, PRPH2, SYNC, PHEX, LIPF, TOP6BL, TSC22D3, RTRAF, LAMA3, PNISR, MT4, ZNF136, GFRA2, KIAA1654, SI, KDSR, IFNA10,
LHCGR, C11ORF48, RCN2, B9D2, MDM2, E4F1, EPRS1, TCEAL2, TNNI3, KRT37, HNRNPA3, MTMR10, RRAS, CCDC28A, DIPK2B, KCNJ5, USP29, PROP1, SNRNP25, CLIC5, CYBC1, MYCNOS, ATR, PSD3, SSUH2,
SHBG, DLX6, NEU3, INSL6, CSNK1A1, GLO1, ALX3, EVI5, TFDP3, SLC16A10, PPBPP2, PAM, GJA8, DNAL4, DLK2, GPR32, OR1G1, LCMT2, SEC63, SLC25A28, PAFAH1B2, CHRDL1, TGDS, SCAND2P, DESI1,
TRMU, TEX13A, GUCY1B2, LOC100507164, EXO5, ITGAE, OXT, GALNT8, ADAMTS13, FAM163A, BRF1, TECTA, CCDC90B, SNAPC5, USE1, KIAA0753, PLAC1, OR1E1, KIR3DS1, TRBV10-2, FAU, CEBPD, INPP4B, AIRE, KXD1,
DDX42, HNRNPM, HMGCL, MACF1, SPANXC, LILRA6, LOC729164, MAPKBP1, CHD2, FAABTP, CTDSPL, SLC25A3, HSDL2, CDADC1, RACK1, SCN1A, ZNF354A, PARK7, TFG, MAP7, PACS1, TRADD, HSPG2, EIF2B4, DCAF1,
SNRPA, KCNC1, FAM106A, LOC100506571, PRKCD, LAT2, FLJ21369, SERPINC1, ZNF484, COPS2, PRDX4, RALYL, LOC257152, IFNA21, NDUFB6, RPL35A, HSD17B14, KRTAP2-4, VAV3, MBTD1, CDK2AP2, RTP4, SGCD, SLC22A14, BCL2L13,
EDA, ADCY6, GRM1, OPN1SW, ZMYM2, SLTM, GAL3ST1, ATP6V1G1, GGTLC2, INE1, EIF2B2, LYVE1, NR2E3, ULK2, JHY, SPP2, SSR3, SHLD2, TIMP1, NOVA2, ALDOC, MRPL23, FIS1, CHAT, YWHAH-AS1

Down-regulated or lower (300):
AAK1, ABCB9, ACTN3, ACTR3B, ACVR2A, ADGRB2, ADRA1A, AGAP2, AGTPBP1, AHCTF1, AKAP5, ANGPT4, ANKRD26, ANKRD36BP2, AP1AR, APPBP2, ARFIP1, ARHGAP1, ARHGEF26, ARSF, ASMT, ASMTL-AS1, ATF2, ATF7, ATXN1,
BAG5, BDH1, BPNT1, BRD3OS, BTC, BUB1, C14ORF56, C1D, C2orf72, CACNB3, CAND1, CBX2, CC2D1A, CCDC198, CCT8, CD58, CDH22, CDK4, CDK6, CDKN2AIP, CDX4, CFAP46, CHRNA1, CIZ1, CKAP5,
CLPP, CLUL1, COL4A3, COPS7B, CPT2, CSK, CTCF, CTNNAL1, CTNS, CUZD1, CYP2C8, DAPK3, DCAF15, DDX23, DELEC1, DGKE, DHX58, DNAJC28, DOCK10, DPY19L1P1, DRD3, DUS2, DUX1, EEF1G, EFNA2,
ELAVL2, ELK1, ELL, EMX1, ENTPD5, EPB41L4A-DT, EPHB4, ERBB3, ERP29, ESM1, ETV2, F13B, FAM107A, FAM76A, FARP2, FCAR, FCN2, FGD1, FGF23, FHOD1, FLJ13224, FNDC11, FOSL1, FOXRED2, FRS2,
FSHR, GABARAPL2, GALR1, GDNF, GFOD2, GGA1, GID8, GLRA1, GLRA3, GP2, GPR25, GRAMD4, GRIN2B, GTF3C4, H2AX, H2BC17, HAND2, HCAR3, HES2, HIF1AN, HKDC1, HNRNPA3P1, HOXC13, HS2ST1, IFNA2,
IGH, IGHV5-78, IL23A, JAK3, KBTBD4, KCMF1, KCNC4, KCNK10, KDM8, KHDRBS1, KIAA1661, KIFC3, KLF17P1, KLHDC8A, KLK15, KLRC4, KRT19P2, KRT83, LARGE1, LBR, LDAH, LIMK1, LINC01711, LMNA, LOC100129648,
LOC100130741, LPA, LRRFIP2, MATR3, MC1R, MEN1, MMRN1, MRC2, MRM1, MRPL58, MSH3, MTCH2, MUM1, MUSK, MYH1, NABP1, NAGPA, NCBP1, NDUFS7, NELFB, NEURL1, NOD2, NPPC, NR1H2, NUCKS1,
OBI1, OGFOD1, OGFR, OGG1, ONECUT2, OR2J2, OR5I1, ORAI2, OTUD7B, PACC1, PAK2, PARG, PCDHA2, PCDHA6, PCDHB11, PCDHB8, PDPR, PDSS2, PFDN6, PHAF1, PI4KB, PKNOX1, PLCG1, PLEKHH3, PLK4,
PNLIPRP1, POFUT1, POLA2, POLR2D, POLR3D, PPFIBP2, PPID, PPP1R15A, PRIM2, PRKAA2, PRKAR1B, PRMT8, PRPF18, PSMD1, PSPN, PXN, QRICH1, RAB20, RAB35, RAB3B, RAD9A, RANBP2, RARS2, RBM12, RBMXL2,
RCL1, RFC2, RITA1, RLIG1, RNH1, RPIA, RRP1, SAMD14, SARDH, SBF1, SEMA4C, SEMG2, SETD1A, SH2D3A, SLC6A7, SLC8B1, SMIM8, SNTB2, SOX30, SP2, SPG21, SPHK2, SPRED2, SS18L1, STAU1,
STK25, SULT4A1, SURF2, SYT1, TATDN2, TBC1D2, TBC1D8, TBL1Y, TEX261, TGM5, THAP3, TIMELESS, TMEM109, TMEM121, TMEM184C, TMEM260, TMF1, TNFRSF11A, TP53TG5, TRD, TSN, TTYH1, UBA2, UBE3B, UBR4,
USF2, USP19, USP7, VAPB, VDAC3, VEGFD, VENTX, VENTXP1, WDCP, WDR43, WEE1, YEATS4, YIF1B, ZBTB7B, ZFP37, ZFR2, ZFTRAF1, ZNF12, ZNF212, ZNF331, ZNF556, ZNF639, ZNF804A, ZNHIT6, ZSCAN12
